# KLRG1

Organism: Homo sapiens
Source: CM4AI KOLF21J CRISPRi Gene Perturbation Atlas, Harmonizome

Up-regulated genes (227):
TSSK4, NUGGC, C20orf204, ANGPTL8, OR8H1, PROC, PLEKHA7, RIN2, MTF2, IL5RA, SNRNP25, GLRB, CRACR2A, RNF183, ATF5, GNL1, MUC21, ITGB3, MLANA, AP1G1, BTG4, PKD2L1, NOTCH2NLR, LGR5, ASIC4,
GCSAM, PTGS2, CRYBB2, EMC6, STX16, HMGXB3, HEY2, NOX1, CSAG2, TMEM176B, CRYAA, NPIPB8, EFCAB3, C11orf87, RNASE1, PPIH, LRRC38, DYTN, CARD18, SMIM32, BLNK, HSPA4L, ANKRD55, KLRF1, SLC22A8,
LYVE1, ANKRD30BL, FCGR2A, SLC32A1, CXCR4, SPACA9, LORICRIN, GRAPL, MAGED4, UBE2W, SLC22A6, IFITM10, DBH, OR1C1, LCK, PARS2, ACKR1, IDI2, FMO3, OR2A25, TNFAIP3, RAD21L1, MPIG6B, FOXC2, OPRK1,
ARX, JOSD2, CPA3, MEIOSIN, SERTM2, GOLGA8H, LMNB2, CNTF, CD34, PIERCE1, TEX10, AP2B1, COX8C, POLE, PLEKHG7, ZNF648, SMC5, TM4SF1, CATSPERH, RNF39, ABCA13, ANXA2R, KLHL35, ZC3H15, PCDHGA9,
SPINK1, ATP5F1E, SPATA31E1, HDGFL2, SCN3B, ALX1, SERPINB8, DOK2, SLC15A5, RHAG, PAQR3, ZNF784, USP54, C1orf141, SLC46A2, RENBP, UGT2B4, MAB21L2, SH2D1A, CAPN9, TMPRSS15, PNPLA1, NCKAP1L, MTERF2, SCGN,
SLC51B, SPMAP2L, TRIM74, MORC1, GPSM2, GNG8, GANC, UBXN10, CCDC13, OR9H1, OXER1, TEX19, FOSB, NRG2, KCNC2, PRTN3, CCR6, PATE3, MS4A3, TDRP, BLTP1, RERGL, ALLC, KLK4, MMP10,
ZNF98, TMEM132E, LRFN2, SUN3, ABCB11, LOC124903233, TCERG1L, LRRC70, EMC10, TLR2, JCHAIN, MAPK11, OR52A5, GGT5, MMP13, SNTG1, RGMB, CYP4F12, TLX2, ZDHHC7, BCAS1, AKNAD1, CTHRC1, TEX12, MILR1,
PNMA8C, SLC16A11, CLDN9, CTXND1, SAE1, PAPOLB, IL12A, FAM43B, SPINK9, ACTL6A, CMBL, HGF, TAS2R5, ERVK3-1, CCNO, GABRQ, TCF23, PRRT4, MRPL38, MITD1, BSX, PPP2R5A, MDGA1, NMRK1, DES,
XPNPEP2, THRSP, S100Z, PAX3, TGM5, SLC35G5, GADD45GIP1, SRD5A2, WDR64, TAMM41, TMEM45B, C20orf144, SPATA3, GCOM1, SPDYE6, MYMK, OAS1, PENK, LTB4R2, HSD3B2, TIMM8A, MTTP, FBXO47, ASTL, KIF1A,
ERAP2, MS4A7
